CPC006 MCF7 24H-pifithrin- ?-10.0
Homo sapiens, Enrichr library LINCS L1000 Chem Pert

Set type: genes differentially expressed after treatment with a drug or compound
Resource: https://clue.io/

Up-regulated or higher (75):
ABCA1, ABHD6, ABI2, ADAMTS8, ANK2, ANKRD12, APOA1, APOC4, ARL4A, ASGR2, ATF7IP, BLM, BNC2, BRCA2, CAPN10, CD81, CHN2, CLN3, DHRS9, DPYSL4, DUSP6, DYNC1LI2, EDA2R, EGFR, ELAVL2,
EP300, ERBB3, ERGIC3, FKBP1A, GFAP, HSPA13, IL13RA1, IL16, IPO7, KCNK7, LDB3, LMO4, LOC100170939, MAPKBP1, MAPRE3, MKNK1, NAP1L1, NPEPL1, NUDT2, OLFML2B, PKLR, POLR1HASP, PPP1R14B, PROS1, REEP4,
RFX1, RGS5, RPA1, RPL18, RREB1, SOX11, SYNGR3, TAF1D, TAFAZZIN, USP14, VPS26C, WNT7A, WSB2, ZNF821, ZNF83, ZNF839, ZNF84, ZNF93, ZNHIT1, ZNRF4, ZP2, ZPBP, ZRSR2, ZZEF1, ZZZ3

Down-regulated or lower (29):
- ADAM5 (ADAM metallopeptidase domain 5 (pseudogene))
- ALDH3A2 (aldehyde dehydrogenase 3 family member A2)
- ALDH6A1 (aldehyde dehydrogenase 6 family member A1)
- ALG8 (ALG8 alpha-1,3-glucosyltransferase)
- ASIC3 (acid sensing ion channel subunit 3)
- ASTN1 (astrotactin 1)
- ATP2A3 (ATPase sarcoplasmic/endoplasmic reticulum Ca2+ transporting 3)
- ATXN2L (ataxin 2 like)
- C2 (complement C2)
- CALCRL (calcitonin receptor like receptor)
- CCL18 (C-C motif chemokine ligand 18)
- CD80 (CD80 molecule)
- CD86 (CD86 molecule)
- CDC14A (cell division cycle 14A)
- CXCL2 (C-X-C motif chemokine ligand 2)
- DAXX (death domain associated protein)
- DECR2 (2,4-dienoyl-CoA reductase 2)
- EIF4EBP1 (eukaryotic translation initiation factor 4E binding protein 1)
- FXYD3 (FXYD domain containing ion transport regulator 3)
- GABBR1 (gamma-aminobutyric acid type B receptor subunit 1)
- GRK3 (G protein-coupled receptor kinase 3)
- GUCY1A2 (guanylate cyclase 1 soluble subunit alpha 2)
- GZMH (granzyme H)
- IGHM (immunoglobulin heavy constant mu)
- NET1 (neuroepithelial cell transforming 1)
- NUDT21 (nudix hydrolase 21)
- TBC1D31 (TBC1 domain family member 31)
- WIPF2 (WAS/WASL interacting protein family member 2)
- ZKSCAN5 (zinc finger with KRAB and SCAN domains 5)
